CPC006 SW948 6H-arachidonyl trifluoro-methyl ketone-80.0
Homo sapiens, Enrichr library LINCS L1000 Chem Pert

Set type: genes differentially expressed after treatment with a drug or compound
Resource: https://clue.io/

Up-regulated or higher (150):
ABCC6, ACO2, ADCY2, ADD3, ADH5, AGK, AHCYL2, AK2, AKAP8L, AKIRIN2-AS1, AKR1A1, ALDH1A3, ALPK3, AMDHD2, AMZ2, ANKRA2, ANKRD12, AP1M2, AP2S1, APEH, APOE, APPBP2, ARHGAP19, ARHGAP33, ARHGAP35,
ARL2BP, ASB4, ASCC1, ASRGL1, ATAD2, ATP2A3, ATP2B3, ATP2C1, ATP6V1E1, ATPAF2, AURKA, BAP1, BBIP1, BCAT2, BCKDK, BCL10, BCLAF1, BFSP2, BTD, C1orf116, CA14, CACYBP, CASP1, CBL, CCDC25,
CCL25, CCND1, CCND2, CCR2, CD44, CDADC1, CDC45, CDHR1, CDV3, CGREF1, CHMP1B, CIAO3, CLN5, CMAS, COL4A3, COPZ2, COQ8A, CPS1, CSF3R, CST8, CTBP1, DECR2, DGCR11, DICER1, DMAC2,
DPM2, DPYD, DSG2, EI24, EN1, EP300, ERG28, ERLIN1, ETHE1, EXOC5, FAM120A, FGA, GFI1, GJB3, GLP2R, GPR107, GYS1, HADHA, HAUS5, HEMK1, HHLA1, HNF4G, HSP90B1, HTR5A, IL27RA,
INTS3, ISG20, ISG20L2, ISOC1, ITGA4, ITGB3, ITGB3BP, KIF5C, KIFC3, LAP3, LOXL1, MAGEB2, MAP3K7, MELK, NPAS2, NR0B1, NR0B2, NR2F6, NR3C1, NUDT21, ODR4, OR10H2, P4HA2, PAGR1, PHGDH,
PIP4K2B, PMM2, PMPCA, PNLIPRP2, POLG2, PTK2B, PTPRJ, REG1CP, RITA1, RNH1, SASH3, SH3BP5, SLC25A46, SNCA, ST3GAL6, SUB1, SZRD1, TCERG1, TRIM13, UBE2C, UBE3B, UBQLN2, UTP14A, VPS26C, YME1L1

Down-regulated or lower (46):
PLEKHM1, TDRD3, FHL2, HESX1, IDH3G, ERBB3, YRDC, DAG1, AKT1, EYA2, HRH3, STAT5B, BCL7A, DUSP3, NCK2, NRAS, RUVBL1, MMP1, CDKN2D, BLTP2, AP3S2, PTPRK, SMNDC1, SNAPC3, CRB1,
XBP1, GAD1, SLC3A2, PHKB, LAMA3, LHCGR, PSMD10, ATXN10, RFX1, KIF14, SPAG7, DOCK5, SLC29A1, AGPAT1, CDC27, DAXX, CLIC3, EED, HTR3A, BEND5, RHPN1-AS1
